Set: CPC020 MCF7 6H-mitoxantrone dihydrochloride-10.0
Species: Homo sapiens
Database: Enrichr library LINCS L1000 Chem Pert
Set type: genes differentially expressed after treatment with a drug or compound
Resource: https://clue.io/

Up-regulated or higher (84):
NR0B1, DDX28, DPYSL4, HNRNPA3, COLGALT2, ULK2, ZNF512B, ZXDB, PCLAF, TANC2, ZXDC, CYP1A2, IDH3B, TMEM156, NOS2, CDKL3, NR0B2, IL16, CYBB, IGFALS, ACOX1, PTPRF, ADAM17, PTPRO, APOBEC3B,
ID3, LONP2, PTPN22, LOX, TGFB2, LHFPL6, GRK6, RADX, IFT81, APOBEC3A, IER3IP1, COPE, JUN, PRPF18, CDK10, NUDT2, ADCY9, HSPA1L, PPFIBP2, ABCF2, SMC3, ID4, PIP4K2A, BCLAF1, WFDC8,
GART, ITIH4, APOE, COL2A1, DOCK6, LILRB3, IL22RA1, ECEL1, ESM1, CLOCK, PRKAA2, TCP10L, NRP1, COX7C, HAX1, CPA2, CAPN10, DBH, B9D2, COPZ1, PTMA, AGER, ARL4C, KRT31, CCND2,
NOX1, DPT, NOTCH2, HBB, MAGOHB, PROM1, TBC1D1, ATXN2L, TP53AIP1

Down-regulated or lower (141):
- BTG3 (BTG anti-proliferation factor 3)
- APMAP (adipocyte plasma membrane associated protein)
- COPZ2 (coat protein complex I subunit zeta 2)
- HLA-B (major histocompatibility complex, class I, B)
- ACRV1 (acrosomal vesicle protein 1)
- ATP6V1C1 (ATPase H+ transporting V1 subunit C1)
- NUSAP1 (nucleolar and spindle associated protein 1)
- BMAL2 (basic helix-loop-helix ARNT like 2)
- DOK5 (docking protein 5)
- CENPC (centromere protein C)
- CACNA1I (calcium voltage-gated channel subunit alpha1 I)
- KAT6A (lysine acetyltransferase 6A)
- SMNDC1 (survival motor neuron domain containing 1)
- HOXD10 (homeobox D10)
- ARID3B (AT-rich interaction domain 3B)
- FBXO38 (F-box protein 38)
- GTF3C2 (general transcription factor IIIC subunit 2)
- CHD3 (chromodomain helicase DNA binding protein 3)
- CYP27B1 (cytochrome P450 family 27 subfamily B member 1)
- CERS4 (ceramide synthase 4)
- HLF (HLF transcription factor, PAR bZIP family member)
- MELK (maternal embryonic leucine zipper kinase)
- FAM149B1 (family with sequence similarity 149 member B1)
- CHM (CHM Rab escort protein)
- NMT1 (N-myristoyltransferase 1)
- IGHM (immunoglobulin heavy constant mu)
- ADH5 (alcohol dehydrogenase 5 (class III), chi polypeptide)
- ARPC2 (actin related protein 2/3 complex subunit 2)
- FFAR3 (free fatty acid receptor 3)
- ATP6V0E2 (ATPase H+ transporting V0 subunit e2)
- LRRC15 (leucine rich repeat containing 15)
- ZZEF1 (zinc finger ZZ-type and EF-hand domain containing 1)
- HLA-C (major histocompatibility complex, class I, C)
- C6orf62 (chromosome 6 open reading frame 62)
- EDNRB (endothelin receptor type B)
- CDT1 (chromatin licensing and DNA replication factor 1)
- AMDHD2 (amidohydrolase domain containing 2)
- KXD1 (KxDL motif containing 1)
- GPR161 (G protein-coupled receptor 161)
- DHX34 (DExH-box helicase 34)
- GABBR2 (gamma-aminobutyric acid type B receptor subunit 2)
- ARIH2 (ariadne RBR E3 ubiquitin protein ligase 2)
- PCM1 (pericentriolar material 1)
- ZNF586 (zinc finger protein 586)
- TRMT5 (tRNA methyltransferase 5)
- TMEM97 (transmembrane protein 97)
- ADAM22 (ADAM metallopeptidase domain 22)
- ATP6V0E1 (ATPase H+ transporting V0 subunit e1)
- CTSD (cathepsin D)
- HEXA (hexosaminidase subunit alpha)
- HLTF (helicase like transcription factor)
- DSP (desmoplakin)
- KLHL21 (kelch like family member 21)
- ABCC8 (ATP binding cassette subfamily C member 8)
- CCND3 (cyclin D3)
- KPNA6 (karyopherin subunit alpha 6)
- DNAH17 (dynein axonemal heavy chain 17)
- CCN2 (cellular communication network factor 2)
- ADAMTS7 (ADAM metallopeptidase with thrombospondin type 1 motif 7)
- CRB1 (crumbs cell polarity complex component 1)
- ANXA5 (annexin A5)
- BSPRY (B-box and SPRY domain containing)
- CCHCR1 (coiled-coil alpha-helical rod protein 1)
- FBXL6 (F-box and leucine rich repeat protein 6)
- TMCO1 (transmembrane and coiled-coil domains 1)
- CD6 (CD6 molecule)
- FNBP1 (formin binding protein 1)
- CD84 (CD84 molecule)
- SESN1 (sestrin 1)
- HDGFL3 (HDGF like 3)
- OSGIN1 (oxidative stress induced growth inhibitor 1)
- EGFR (epidermal growth factor receptor)
- ADAM11 (ADAM metallopeptidase domain 11)
- ANKMY1 (ankyrin repeat and MYND domain containing 1)
- AGK (acylglycerol kinase)
- GNPDA1 (glucosamine-6-phosphate deaminase 1)
- HEG1 (heart development protein with EGF like domains 1)
- LIPA (lipase A, lysosomal acid type)
- HROB (homologous recombination factor with OB-fold)
- ZNRF4 (zinc and ring finger 4)
- ANGPTL2 (angiopoietin like 2)
- IPO13 (importin 13)
- RAC2 (Rac family small GTPase 2)
- ASMT (acetylserotonin O-methyltransferase)
- TP53BP1 (tumor protein p53 binding protein 1)
- RFC2 (replication factor C subunit 2)
- ARID5B (AT-rich interaction domain 5B)
- ARHGAP35 (Rho GTPase activating protein 35)
- SPAG7 (sperm associated antigen 7)
- ARL4D (ARF like GTPase 4D)
- ICAM3 (intercellular adhesion molecule 3)
- ARRB2 (arrestin beta 2)
- AIPL1 (AIP like 1 HSP90 co-chaperone)
- ADCY2 (adenylate cyclase 2)
- ZNF839 (zinc finger protein 839)
- FLAD1 (flavin adenine dinucleotide synthetase 1)
- EML3 (EMAP like 3)
- ZSCAN16 (zinc finger and SCAN domain containing 16)
- DOCK6 (dedicator of cytokinesis 6)
- CARMIL1 (capping protein regulator and myosin 1 linker 1)
- CHI3L1 (chitinase 3 like 1)
- EXO5 (exonuclease 5)
- GOLGA2 (golgin A2)
- AVL9 (AVL9 cell migration associated)
- ANKRD36BP2 (ankyrin repeat domain 36B pseudogene 2)
- ADAM15 (ADAM metallopeptidase domain 15)
- CD4 (CD4 molecule)
- HSPH1 (heat shock protein family H (Hsp110) member 1)
- CD3G (CD3 gamma subunit of T-cell receptor complex)
- SLC25A14 (solute carrier family 25 member 14)
- STAT5B (signal transducer and activator of transcription 5B)
- PHGDH (phosphoglycerate dehydrogenase)
- SKIC2 (SKI2 subunit of superkiller complex)
- HFE (homeostatic iron regulator)
- MAP3K4 (mitogen-activated protein kinase kinase kinase 4)
- ZSCAN12 (zinc finger and SCAN domain containing 12)
- AKR1C3 (aldo-keto reductase family 1 member C3)
- ELK4 (ETS transcription factor ELK4)
- MNAT1 (MNAT1 component of CDK activating kinase)
- GAS2 (growth arrest specific 2)
- KIF14 (kinesin family member 14)
- BCL2L1 (BCL2 like 1)
- CREBBP (CREB binding lysine acetyltransferase)
- GJB1 (gap junction protein beta 1)
- ZP2 (zona pellucida glycoprotein 2)
- NNT (nicotinamide nucleotide transhydrogenase)
- CTRL (chymotrypsin like)
- EED (embryonic ectoderm development)
- RXYLT1 (ribitol xylosyltransferase 1)
- USP14 (ubiquitin specific peptidase 14)
- HADHA (hydroxyacyl-CoA dehydrogenase trifunctional multienzyme complex subunit alpha)
- ALDOC (aldolase, fructose-bisphosphate C)
- ATP2C1 (ATPase secretory pathway Ca2+ transporting 1)
- ABCC6 (ATP binding cassette subfamily C member 6)
- CALU (calumenin)
- PNMA2 (PNMA family member 2)
- PTPRA (protein tyrosine phosphatase receptor type A)
- SLC19A4P (solute carrier family 19 member 4, pseudogene)
- GPR37 (G protein-coupled receptor 37)
- JMJD6 (jumonji domain containing 6, arginine demethylase and lysine hydroxylase)
- BAZ2A (bromodomain adjacent to zinc finger domain 2A)
